Organism: Homo sapiens
Source: Harmonizome dataset LINCS L1000 CMAP Signatures of Differentially Expressed Genes for Small Molecules
Set type: small molecule perturbation
Association: gene-small molecule associations by differential expression of gene following small molecule perturbation
Measurement: gene expression by L1000 assay

Increased expression (94):
- PLPP3 (phospholipid phosphatase 3)
- IFIT3 (interferon induced protein with tetratricopeptide repeats 3)
- INHBA (inhibin subunit beta A)
- LDLR (low density lipoprotein receptor)
- EIF2AK2 (eukaryotic translation initiation factor 2 alpha kinase 2)
- PIR (pirin)
- TCN1 (transcobalamin 1)
- 1060P11.3
- TMEM97 (transmembrane protein 97)
- SPP1 (secreted phosphoprotein 1)
- FADS2 (fatty acid desaturase 2)
- IDI1 (isopentenyl-diphosphate delta isomerase 1)
- IFI44 (interferon induced protein 44)
- NUPR1 (nuclear protein 1, transcriptional regulator)
- ERG28 (ergosterol biosynthesis 28 homolog)
- HMGCS1 (3-hydroxy-3-methylglutaryl-CoA synthase 1)
- HMOX1 (heme oxygenase 1)
- LSS (lanosterol synthase)
- SREBF2 (sterol regulatory element binding transcription factor 2)
- STMN2 (stathmin 2)
- HMGB3 (high mobility group box 3)
- GPNMB (glycoprotein nmb)
- PGD (phosphogluconate dehydrogenase)
- TSC22D3 (TSC22 domain family member 3)
- ALDH1A1 (aldehyde dehydrogenase 1 family member A1)
- GAS6 (growth arrest specific 6)
- MMP11 (matrix metallopeptidase 11)
- GLRX (glutaredoxin)
- KCNJ2 (potassium inwardly rectifying channel subfamily J member 2)
- IDH1 (isocitrate dehydrogenase (NADP(+)) 1)
- GNPDA1 (glucosamine-6-phosphate deaminase 1)
- VSNL1 (visinin like 1)
- ACACA (acetyl-CoA carboxylase alpha)
- IRS2 (insulin receptor substrate 2)
- GPX2 (glutathione peroxidase 2)
- IFI6 (interferon alpha inducible protein 6)
- NPC1 (NPC intracellular cholesterol transporter 1)
- ACSL1 (acyl-CoA synthetase long chain family member 1)
- ANKRD10 (ankyrin repeat domain 10)
- HSD17B7 (hydroxysteroid 17-beta dehydrogenase 7)
- OAS3 (2'-5'-oligoadenylate synthetase 3)
- DHCR24 (24-dehydrocholesterol reductase)
- DMXL2 (Dmx like 2)
- MMP2 (matrix metallopeptidase 2)
- MX1 (MX dynamin like GTPase 1)
- FADS1 (fatty acid desaturase 1)
- STAT1 (signal transducer and activator of transcription 1)
- ELOVL6 (ELOVL fatty acid elongase 6)
- VAMP1 (vesicle associated membrane protein 1)
- HMGCR (3-hydroxy-3-methylglutaryl-CoA reductase)
- FDFT1 (farnesyl-diphosphate farnesyltransferase 1)
- LIPA (lipase A, lysosomal acid type)
- SQLE (squalene epoxidase)
- MSMO1 (methylsterol monooxygenase 1)
- INSIG1 (insulin induced gene 1)
- CTSH (cathepsin H)
- PSMB8 (proteasome 20S subunit beta 8)
- OAS1 (2'-5'-oligoadenylate synthetase 1)
- SNAP25 (synaptosome associated protein 25)
- SCD (stearoyl-CoA desaturase)
- CYP1B1 (cytochrome P450 family 1 subfamily B member 1)
- MARCHF6 (membrane associated ring-CH-type finger 6)
- ACAT2 (acetyl-CoA acetyltransferase 2)
- ISG15 (ISG15 ubiquitin like modifier)
- LPAR6 (lysophosphatidic acid receptor 6)
- NSDHL (NAD(P) dependent 3-beta-hydroxysteroid dehydrogenase NSDHL)
- ENPP2 (ectonucleotide pyrophosphatase/phosphodiesterase 2)
- ALDH3A1 (aldehyde dehydrogenase 3 family member A1)
- CYP51A1 (cytochrome P450 family 51 subfamily A member 1)
- TM7SF2 (transmembrane 7 superfamily member 2)
- PLSCR1 (phospholipid scramblase 1)
- VAT1 (vesicle amine transport 1)
- NEU1 (neuraminidase 1)
- FDPS (farnesyl diphosphate synthase)
- IFI44L (interferon induced protein 44 like)
- DHCR7 (7-dehydrocholesterol reductase)
- GRN (granulin precursor)
- LIPG (lipase G, endothelial type)
- TKT (transketolase)
- HERC6 (HECT and RLD domain containing E3 ubiquitin protein ligase family member 6)
- NEAT1 (nuclear paraspeckle assembly transcript 1)
- C14orf132 (chromosome 14 open reading frame 132)
- ZNF292 (zinc finger protein 292)
- TLK2 (tousled like kinase 2)
- MAFB (MAF bZIP transcription factor B)
- NEFL (neurofilament light chain)
- EBP (EBP cholestenol delta-isomerase)
- IFIT1 (interferon induced protein with tetratricopeptide repeats 1)
- SC5D (sterol-C5-desaturase)
- TRAPPC6A (trafficking protein particle complex subunit 6A)
- NEFM (neurofilament medium chain)
- GULP1 (GULP PTB domain containing engulfment adaptor 1)
- GM2A (ganglioside GM2 activator)
- CCND2 (cyclin D2)

Decreased expression (54):
ADM ALG8 APOA1 ARPC2 AUTS2 CASP7 CCL2 CFLAR COCH COL4A5 CP CRYAB CX3CL1 DEPP1 DUSP22 EDN1 EPHA3 FOLR1 GBP1 GLIPR1 GLS GSTM3 HILPDA JCHAIN KRT18
KRT7 KRT8 LOX LPL MAP2K3 MYCBP NFKBIA OXTR PAICS PAK1 PFKP PLIN2 PPBP RBP1 SELENOP SERPINE1 SH3GLB1 SLC7A5 TIMP3 TMED5 TMEM45A TPM4 TSPAN13 TUBB2A TXNDC9
UAP1 UBE2J1 WDR1 YME1L1

Gene list: BRD-K03642198_AY 9944_HA1E_24.0_h_10.0_um
